A549 CUDC-907 10NM 24H
Homo sapiens, Enrichr library Sciplex Drug Perturbation Signatures 2025

Set type: genes differentially expressed after treatment with a drug or compound
Resource: https://jaspar.elixir.no/

Up-regulated or higher (500):
ABCA1 ABCC4 ABCG1 ABI2 ABL2 ABLIM1 ABTB2 ACADVL ACTG1 ADAM22 ADAMTS6 ADAR ADGRG6 AGFG1 AGMO AGTPBP1 AKAP12 AKAP6 AKR1B1 AKR1C2 AKT3 ALDH1A1 ALDH1A2 ANK3 ANXA1
ANXA4 APLP2 ARHGAP12 ARHGAP18 ARID5B ARMH1 ARNT2 ARSG ASCC1 ATF7IP ATP1B1 ATP2B1 ATP6V0A1 ATRX ATXN2 AUTS2 B4GALT5 BABAM2 BCL2L1 BLVRB BORCS5 BSG BTG1 C3 CADM1
CADM2 CAMK1D CAPZA2 CAV1 CAV2 CAVIN1 CBR1 CCDC88A CD2AP CD59 CD70 CD81 CDC42BPA CDH2 CDK6 CEACAM20 CEBPZOS CEMIP2 CEP290 CHGB CHRM3 CHST11 CHURC1 CLIP4 CLMN
CLU COBLL1 COL12A1 COL26A1 COL5A2 COX6A1 COX8A COXFA4 CPM CREB5 CRIM1 CST3 CTNNA2 CTSC CUX1 CXCL5 CXXC1 CYB5D2 CYP24A1 CYTH3 DCBLD1 DCBLD2 DDX18 DENND5B DHRS2
DKK1 DLGAP1 DNAH12 DNAH14 DNAJC1 DNM3 DOCK3 DOCK4 DOCK5 DPYSL2 DSPP DST DUSP16 EDA EEF1A2 EEF2 EFR3A EGFL7 EGFR EGLN3 EIF2AK1 EIF3H EIF4G3 ELOF1 EML6
ENOX1 ENTREP2 EPAS1 ERBB4 ERC2 EVA1C EYA4 F2R FAM117B FAM81A FAT1 FBN2 FGA FGD4 FGD6 FGF13 FGFR1 FGG FGGY FLRT3 FMN1 FMNL2 FN1 FNDC3B FOXP1
FRMD5 FTH1 FTL GAB2 GABRB3 GALNT2 GALNT6 GDPD1 GLS2 GNAI1 GNG11 GOLPH3 GPC6 GPRC5A GREB1L GRIK5 GRN GSTP1 GULP1 H1-10 HDAC9 HDX HIBADH HIF1A HIVEP3
HLA-A HLTF HPGD HS2ST1 HS6ST2 HSD17B4 HSDL2 IER3 IGF1R IGF2BP2 IL18 IL6ST IMMP2L INPP4A INPP4B ITGA2 ITGAV ITGB1 ITPR2 ITPRID2 ITPRIPL2 JAZF1 KAZN KCNH7 KCNK1
KCNQ3 KCTD1 KDM5B KIF5C KITLG KLF12 KLHL29 KMT2C KRIT1 KRT18 KRT19 KRT20 KRT8 KTN1 KYNU L1CAM LAMB3 LAPTM4B LARP1 LGALS1 LGALS3BP LGR4 LIMA1 LIMCH1 LINGO2
LMO7 LPCAT2 LRMDA LRP12 LRP1B LRRC58 LSAMP MACROD2 MAGI2 MAGI3 MAML2 MAP1B MAP3K5 MAPT MARCKS MAVS MBNL1 MDH2 MEIS2 METAP2 MFGE8 MFSD6 MGA MLLT3 MLXIPL
MPP2 MRPL13 MSRB3 MTIF2 MTUS1 MUC13 MXI1 MYCBP2 MYO1B MYO1E NABP1 NCOA7 NEBL NF1 NFAT5 NFIA NHS NMNAT2 NPTXR NR1D2 NR5A2 NREP NTN4 OAZ1 OGDH
OLFML2A OSMR OTUD7A PALLD PAPSS2 PARD3 PARD3B PBX1 PCBP3 PCED1B PCM1 PCNX2 PCYOX1 PDE4B PDE4D PDGFD PDK4 PDLIM5 PDZD8 PEG10 PELI2 PGM2L1 PGPEP1 PGRMC2 PHF14
PHLDB2 PICALM PKM PLA2R1 PLCB1 PLD5 PLEKHA5 PLOD2 PNPT1 PNRC1 POLR2L POTEF POU2F1 PPFIBP1 PPM1E PPM1G PPM1H PPP1R10 PPP1R1C PPP1R9A PPP3CA PRAG1 PRDX1 PRKAA2 PRKCI
PRKCSH PRKG1 PRKN PRRC2B PRRC2C PRSS23 PTBP3 PTEN PTPN14 PTPRF PTPRS PUDP PUM1 R3HDM2 RAB31 RAB3B RABGAP1L RACK1 RALGPS1 RBM20 RDX RERE RETREG1 RGS7 RNF103-CHMP3
RNF13 RNF213 RNF24 RNF43 ROBO1 RORA RPL15 RPL18 RPL19 RPL27 RPL28 RPL3 RPL34 RPL37A RPL6 RPL8 RPLP0 RPLP1 RPS16 RPS18 RPS2 RPS21 RPS29 RPS3 RPS5
RPS6 RPS6KA5 RPS7 RTN2 RTN3 RTN4 S100A6 SAMD12 SAMD4A SBNO1 SCGB1D1 SCGB2B2 SCIN SCN9A SDK1 SDK2 SEMA3A SEMA3C SERINC1 SERINC5 SERPINE1 SF3B1 SFMBT2 SFTPA2 SH3PXD2B
SKAP1 SKAP2 SKIC3 SKP1 SLC16A3 SLC20A2 SLC23A1 SLC27A2 SLC2A3 SLC35D4 SLC35F3 SLC4A8 SLCO2B1 SLMAP SLTM SMG7 SNX6 SOCS6 SOX4 SOX6 SPPL3 SPTBN1 SRRM3 SSR4 STAT1
STAT3 STAT4 STK33 STRBP STXBP5 SUPT3H SUSD1 SYNJ2BP SYT1 SYT12 SYTL2 TAF7 TANC2 TARBP1 TAX1BP1 TBC1D5 TBL1XR1 TENM3 TEX14 TFPI2 TGFB2 TGFBR2 TGFBR3 TGIF1 TGM2
THADA THOC2 TIAM1 TIMP2 TJP1 TLE1 TMBIM6 TMC5 TMEM106B TMEM131 TNRC6B TNS4 TPI1 TRIM2 TRIM44 TRIM66 TRIM9 TRPM7 TSPAN5 TXNRD1 UBA1 UBB UBE2E2 UBE2H UBL4A
UGCG UGGT2 UNC5D USP3 USP9X VEZT VMP1 WDR27 WDR41 WWC3 XKR6 XRCC5 YWHAB ZC3H4 ZFHX3 ZFP36L1 ZKSCAN1 ZKSCAN2 ZMAT4 ZMYND8 ZNF217 ZNF586 ZNF75A ZNFX1 ZP3

Down-regulated or lower (500):
B4GALT1 AGR2 MCPH1 RBPMS TFDP2 RPTOR ATAD5 LRP6 TNPO3 EXT1 MGST1 ABHD12 COP1 NUCKS1 NCOA2 CENPF ACLY ABCC3 SMG6 TASP1 KDELR1 MYADM KRT81 ARHGAP5 MYO19
SHANK2 PRC1 NOSTRIN NSD1 RANBP10 SPATS2 PIK3CB FBXL17 PHLPP1 LMAN2 LRIF1 PTPRM GCLM PTGES3 BAIAP2L1 KIF18B ARHGEF28 FLNB TM4SF20 FARS2 HNF1A AAK1 LMNA TNPO1 RIN2
ABTB3 PUM2 DENND1A RSBN1L CEACAM6 CNTNAP3B KPNA4 EPB41 NFE2L2 TACC2 TCF25 MGME1 LDHA SMOX GIGYF2 TNS3 SCAF8 SLC7A11 USP36 RAB11FIP3 TRA2A RPL23A HACD2 NSD2 TUBD1
RICTOR NFX1 CMIP KPNB1 MCM4 EHBP1 SUPT16H PDE8A WDR62 CANX FLVCR1 BCAS3 ITGB5 HDLBP RAPGEF1 TM4SF1 LRP10 TACC1 PTPRJ FANCI PCDHB16 GEN1 GALK2 LPGAT1 SH3RF2
SP3 MTHFD1L MAML3 PSD3 PDE10A PDIA6 NOP58 CPLX2 GNB1 STK24 HP1BP3 FDPS KIF21A XRCC6 PDE7B NMT1 RBM6 SIK3 DHDDS USP47 TOPBP1 TRIP4 DYNC1H1 GPR39 CACNA1D
ABCC1 KIF13A SPAG9 SMOC1 RFX7 NSMCE2 NPAS2 HNRNPF CDCA2 TUBB CERT1 ALDH3A1 PLEKHA6 PRR11 ATP1B3 CEP112 LPP UBE3C NAMPT HSP90AA1 KNTC1 SRSF4 SQSTM1 PTGES2 NUMB
ELF2 FNBP4 PCCA MLPH IQCB1 ANXA2 SINHCAF SNAP25 ARID1B ATP2A2 FAM107B IKBIP LARGE1 UNK HPCAL1 DDX56 SUMF1 TFPI MSI2 MAP4 KANSL1 ZC3HAV1 FANCA SUCLG2 AKR1C1
SLC39A11 ZNF638 JPT1 GOSR1 SMC4 SLC12A2 CNOT10 RAP1B METTL16 PRPF8 LARP4B CENPP ASPM GRAMD1B PSEN1 GPHN CRK GNAQ SOS2 CALU RBM39 SIPA1L3 DNA2 RPRD2 ATOSA
FADS2 SF3B3 SCAF11 FOSL1 CNTN1 SLC25A2 ASH1L ANKFY1 RBM26 MKI67 AGO3 LONP2 GGNBP2 MUC5AC MELK CKAP4 KAT6A AKAP13 VCAN JMJD1C JUP CDC27 TOM1L2 GAPDH DOCK1
EGLN1 KANK1 ETF1 MYO9B HECTD1 SMYD3 TPX2 TKT CLIP1 RAD51B GYS1 RAB10 PAPPA SMCHD1 ETFA SEPTIN9 FBXO11 AHCYL2 CSGALNACT1 NLK RBL1 EPB41L1 SMAP1 BRCA1 ENO1
RRBP1 UBE2G1 CEP128 TBC1D8 LCLAT1 CTDSPL RBMX KIF14 TCERG1 GCNT2 SPATS2L WWOX CAMKMT MYO10 MUSK IGF2BP3 GMDS SRRM2 SETD5 HMGCS1 OLA1 HDAC8 POLA1 CCDC138 SLC3A2
HSP90B1 KIF3C CERS6 ALCAM PDIA3 TRAF3 DIAPH1 HNRNPUL1 NFATC2IP TRAPPC9 SSH2 VASP USP14 ABCC2 WNK1 CUEDC1 NEDD4 SNRPD2 SUPT6H LIN52 WDFY3 UBA2 RAPH1 OSBPL10 QRICH1
MGST3 ACACA CSTPP1 XPO1 CKAP5 MED13L NBEAL1 TMEM87A MIS18BP1 TCF7L2 MAP3K20 SEPTIN6 PPIB GTF3C2 RBFOX2 CYSTM1 PARPBP DNAJC7 TM4SF4 NHSL1 ANLN SPECC1 PDE7A SH3PXD2A TUBA1B
PMEPA1 ZFAND3 RASA2 CTBP2 MYO5C ENOSF1 NT5C2 SEC11A MTCL2 RAD18 RALY SVIL ATAD2B GNPDA1 PRIM2 SYAP1 FTO PATJ SPAG1 WDHD1 LRP8 DYM IGSF11 POC1B SERPINA2
ARHGAP11B MPHOSPH9 FBXO17 RBFOX3 PRKCA SPIDR GOLGB1 ARID4B AGAP1 PDIA4 HGD SETBP1 EML4 PPP6R2 FAM222B PA2G4 USP34 TANGO6 GMPS RECQL SLC7A5 ECT2 DHRS3 CSDE1 DNAJC5
CHD3 GSPT1 SMAD2 TP53 CNNM2 SLC22A3 CD151 TPM4 SKA2 POGZ DTL KIF11 STX8 NR3C1 SANBR MED13 SDC1 LLGL2 ABHD2 ARFGEF2 ZZEF1 PACSIN2 GLG1 IGFBP4 CLIP2
ZRANB3 PLEC HACD3 BAZ1B SLC45A4 WWTR1 TCF12 BRIP1 LGALS12 PHGDH PACS1 SESTD1 HDGF GBE1 SFXN5 GPX2 LITAF NUDCD3 RIOK3 CHD9 KMT2E CELF1 NUP98 FAF1 TP63
AKAP10 IPO7 CENPE ANKRD11 ATE1 ANKRD44 DNM1 HDAC4 ST6GAL2 TPM3 GCLC KIF4A RHPN2 HECTD4 CA12 CDR2 PDE3A FUS VKORC1L1 TALDO1 AAGAB AK1 ITFG1 SMAD3 ANKRD17
FCHSD2 SH3D19 NCOR1 CACNA2D1 GNE R3HDM1 TOP2A GSR KDM2A ZSWIM6 VPS53 NUP107 YWHAQ MCU DSTN CNKSR3 CLTC SLC25A21 DIAPH3 THRB PRKDC ASPH RNF19A PPP1R12A HERC2
MPRIP CP VPS13B TRERF1 CNTNAP3 DNM2 CSE1L ATAD2 MUC5B MCM8 GPATCH8 NCAPG2 AKR1B10 TLK1 OPA3 MYO18A PTPRA KRT7 OPHN1 DDX46 ZCCHC7 SND1 PHKB DIP2C HIPK2
